CPC004 MCF7 6H-mycophenolic acid-10.0
Homo sapiens, Enrichr library LINCS L1000 Chem Pert

Set type: genes differentially expressed after treatment with a drug or compound
Resource: https://clue.io/

Up-regulated or higher (49):
ABCC3, AK2, AKAP13, AKT3, ALG6, ANO10, APOE, ARL4A, ASB4, ATP6V0E1, B9D2, BHMT2, CAPG, CCL8, CCR3, CDC6, CHERP, CLN5, COPZ1, CRY2, CTNNA1, DDB2, ELAVL2, ENC1, ENDOU,
ESR1, FXR1, GYS1, HAB1, HCG4B, HEBP1, HLF, HLTF, HYOU1, IFT122, JMJD7, KIAA0509, KLF3-AS1, LAMB4, MBNL2, MVB12B, NUS1P3, OPRM1, RECK, SH3BP5, SLC26A1, STXBP1, TMT1A, UBQLN2

Down-regulated or lower (26):
- ABCD3 (ATP binding cassette subfamily D member 3)
- ASCL1 (achaete-scute family bHLH transcription factor 1)
- B3GNT3 (UDP-GlcNAc:betaGal beta-1,3-N-acetylglucosaminyltransferase 3)
- BCAR3 (BCAR3 adaptor protein, NSP family member)
- CALM1 (calmodulin 1)
- CEP76 (centrosomal protein 76)
- CISD1 (CDGSH iron sulfur domain 1)
- CUL9 (cullin 9)
- DAXX (death domain associated protein)
- EMX1 (empty spiracles homeobox 1)
- GNG5 (G protein subunit gamma 5)
- KIF18B (kinesin family member 18B)
- LAIR1 (leukocyte associated immunoglobulin like receptor 1)
- NUSAP1 (nucleolar and spindle associated protein 1)
- RASGRF1 (Ras protein specific guanine nucleotide releasing factor 1)
- RRN3 (RNA polymerase I transcription factor RRN3)
- SMNDC1 (survival motor neuron domain containing 1)
- ZNF783 (zinc finger protein 783)
- ZNF79 (zinc finger protein 79)
- ZNHIT3 (zinc finger HIT-type containing 3)
- ZSCAN5A (zinc finger and SCAN domain containing 5A)
- ZSWIM1 (zinc finger SWIM-type containing 1)
- ZWILCH (zwilch kinetochore protein)
- ZWINT (ZW10 interacting kinetochore protein)
- ZXDB (zinc finger X-linked duplicated B)
- ZXDC (ZXD family zinc finger C)
